# CPC006 NCIH596 6H-ku-0063794-10.0

Organism: Homo sapiens
Source: Enrichr library LINCS L1000 Chem Pert
Set type: genes differentially expressed after treatment with a drug or compound
Resource: https://clue.io/

Up-regulated or higher (61):
- ALDOB (aldolase, fructose-bisphosphate B)
- COA1 (cytochrome c oxidase assembly factor 1)
- JUN (Jun proto-oncogene, AP-1 transcription factor subunit)
- ATXN2L (ataxin 2 like)
- CALU (calumenin)
- CACNB2 (calcium voltage-gated channel auxiliary subunit beta 2)
- ATP2C1 (ATPase secretory pathway Ca2+ transporting 1)
- SFRP1 (secreted frizzled related protein 1)
- BHLHE40 (basic helix-loop-helix family member e40)
- CMAS (cytidine monophosphate N-acetylneuraminic acid synthetase)
- PSMB5 (proteasome 20S subunit beta 5)
- XK (X-linked Kx blood group antigen, Kell and VPS13A binding protein)
- ARHGEF17 (Rho guanine nucleotide exchange factor 17)
- ARHGEF18 (Rho/Rac guanine nucleotide exchange factor 18)
- ASAP2 (ArfGAP with SH3 domain, ankyrin repeat and PH domain 2)
- ZNF821 (zinc finger protein 821)
- ZNF83 (zinc finger protein 83)
- RPAIN (RPA interacting protein)
- ARHGAP22 (Rho GTPase activating protein 22)
- ADAM10 (ADAM metallopeptidase domain 10)
- APOE (apolipoprotein E)
- ADCY2 (adenylate cyclase 2)
- PTMA (prothymosin alpha)
- KCNA2 (potassium voltage-gated channel subfamily A member 2)
- HNRNPA3 (heterogeneous nuclear ribonucleoprotein A3)
- APOF (apolipoprotein F)
- ALG12 (ALG12 alpha-1,6-mannosyltransferase)
- CYP2J2 (cytochrome P450 family 2 subfamily J member 2)
- AHCYL2 (adenosylhomocysteinase like 2)
- SLC1A4 (solute carrier family 1 member 4)
- FRS2 (fibroblast growth factor receptor substrate 2)
- CA4 (carbonic anhydrase 4)
- PPP2R5D (protein phosphatase 2 regulatory subunit B'delta)
- CASC3 (CASC3 exon junction complex subunit)
- GCLC (glutamate-cysteine ligase catalytic subunit)
- ELP4 (elongator acetyltransferase complex subunit 4)
- CD40 (CD40 molecule)
- NR3C1 (nuclear receptor subfamily 3 group C member 1)
- HNRNPD (heterogeneous nuclear ribonucleoprotein D)
- MTMR7 (myotubularin related protein 7)
- PSG1 (pregnancy specific beta-1-glycoprotein 1)
- COPS8 (COP9 signalosome subunit 8)
- CLASP2 (cytoplasmic linker associated protein 2)
- HDAC6 (histone deacetylase 6)
- RAC2 (Rac family small GTPase 2)
- DNMT1 (DNA methyltransferase 1)
- KIAA0753 (KIAA0753)
- ARHGAP19 (Rho GTPase activating protein 19)
- CPNE6 (copine 6)
- LRPAP1 (LDL receptor related protein associated protein 1)
- CALY (calcyon neuron specific vesicular protein)
- GABBR2 (gamma-aminobutyric acid type B receptor subunit 2)
- CDC14A (cell division cycle 14A)
- MAP2K2 (mitogen-activated protein kinase kinase 2)
- CBLL1 (Cbl proto-oncogene like 1)
- KRT31 (keratin 31)
- GREM2 (gremlin 2, DAN family BMP antagonist)
- DTX2 (deltex E3 ubiquitin ligase 2)
- TBC1D1 (TBC1 domain family member 1)
- TGFBR2 (transforming growth factor beta receptor 2)
- TOX4 (TOX high mobility group box family member 4)

Down-regulated or lower (40):
GRN, C2CD2, ZSWIM1, BTD, ATP2B2, MELK, AADAC, ZNF586, IFNA2, RAB11FIP2, SGCB, IGHM, DNAJC12, CCHCR1, HSPH1, LHX2, HNRNPH2, CORO1A, CES2, AJAP1, HEBP1, DUS4L, ATG9A, CCNL2, PSMC6,
NFIB, PLEKHH3, ZSCAN5A, DPYD, BLMH, BIRC5, GABRR2, AURKA, COPZ2, MAMLD1, LOC644450, CREB3L1, HLA-B, FNBP1, NR2C2
